Set: LJP006 MCF10A 3H-NVP-TAE684-10
Species: Homo sapiens
Database: Enrichr library LINCS L1000 Chem Pert
Set type: genes differentially expressed after treatment with a drug or compound
Resource: https://clue.io/

Up-regulated or higher (79):
- APLP2 (amyloid beta precursor like protein 2)
- ARL6IP5 (ARF like GTPase 6 interacting protein 5)
- C3 (complement C3)
- CBLB (Cbl proto-oncogene B)
- CBR3 (carbonyl reductase 3)
- CDKN1B (cyclin dependent kinase inhibitor 1B)
- CFB (complement factor B)
- CLDN10 (claudin 10)
- COCH (cochlin)
- COL1A2 (collagen type I alpha 2 chain)
- COL3A1 (collagen type III alpha 1 chain)
- CXCL2 (C-X-C motif chemokine ligand 2)
- CXCR4 (C-X-C motif chemokine receptor 4)
- DDAH2 (DDAH family member 2, ADMA-independent)
- DEFB1 (defensin beta 1)
- DHCR24 (24-dehydrocholesterol reductase)
- DSP (desmoplakin)
- E2F2 (E2F transcription factor 2)
- EPHX1 (epoxide hydrolase 1)
- FAM171A1 (family with sequence similarity 171 member A1)
- FHL1 (four and a half LIM domains 1)
- GLUL (glutamate-ammonia ligase)
- GPNMB (glycoprotein nmb)
- GPX4 (glutathione peroxidase 4)
- H2BC12 (H2B clustered histone 12)
- HERPUD1 (homocysteine inducible ER protein with ubiquitin like domain 1)
- HMGCS1 (3-hydroxy-3-methylglutaryl-CoA synthase 1)
- HOXC6 (homeobox C6)
- IGFBP5 (insulin like growth factor binding protein 5)
- IGHMBP2 (immunoglobulin mu DNA binding protein 2)
- IGL (immunoglobulin lambda locus)
- IQGAP1 (IQ motif containing GTPase activating protein 1)
- IRS2 (insulin receptor substrate 2)
- ISG20 (interferon stimulated exonuclease gene 20)
- JUND (JunD proto-oncogene, AP-1 transcription factor subunit)
- KLF2 (KLF transcription factor 2)
- KRT6B (keratin 6B)
- LDLR (low density lipoprotein receptor)
- LEPR (leptin receptor)
- LGALS4 (galectin 4)
- MAP7 (microtubule associated protein 7)
- MFAP5 (microfibril associated protein 5)
- MGP (matrix Gla protein)
- MLF1 (myeloid leukemia factor 1)
- MSMO1 (methylsterol monooxygenase 1)
- MUC5B (mucin 5B, oligomeric mucus/gel-forming)
- NEAT1 (nuclear paraspeckle assembly transcript 1)
- NFIL3 (nuclear factor, interleukin 3 regulated)
- NFKBIA (NFKB inhibitor alpha)
- NNMT (nicotinamide N-methyltransferase)
- NUPR1 (nuclear protein 1, transcriptional regulator)
- PENK (proenkephalin)
- PER1 (period circadian regulator 1)
- PLCB4 (phospholipase C beta 4)
- PROM1 (prominin 1)
- PRUNE2 (prune homolog 2 with BCH domain)
- QPCT (glutaminyl-peptide cyclotransferase)
- RGS1 (regulator of G protein signaling 1)
- RPS26 (ribosomal protein S26)
- RPS4Y1 (ribosomal protein S4 Y-linked 1)
- SAT1 (spermidine/spermine N1-acetyltransferase 1)
- SEL1L3 (SEL1L family member 3)
- SERPINA3 (serpin family A member 3)
- SERPING1 (serpin family G member 1)
- SLPI (secretory leukocyte peptidase inhibitor)
- SORBS2 (sorbin and SH3 domain containing 2)
- SQSTM1 (sequestosome 1)
- SYNE2 (spectrin repeat containing nuclear envelope protein 2)
- TESC (tescalcin)
- TMOD1 (tropomodulin 1)
- TMT1A (thiol methyltransferase 1A)
- TNFAIP6 (TNF alpha induced protein 6)
- TNFRSF11B (TNF receptor superfamily member 11b)
- TPD52L1 (TPD52 like 1)
- TSC22D3 (TSC22 domain family member 3)
- TSKU (tsukushi, small leucine rich proteoglycan)
- VAT1 (vesicle amine transport 1)
- VCAN (versican)
- VNN1 (vanin 1)

Down-regulated or lower (56):
ADORA2B, ADRB2, AKAP12, ALDH1A3, AMOTL2, AQP3, CAMK2N1, CASP10, CAV1, CAV2, CCN1, CCN2, CCND1, CDK5R1, CPM, DHRS2, DHRS9, DKK3, DUSP6, ERAP2, F3, FEZ1, FOSL1, FST, GBP1,
GPM6B, HBB, HMGA2, HOPX, HSPA2, IL1B, IL1RAP, ISOC1, JUN, MMD, MT1F, MT1H, MT2A, MYC, MYO1B, NEFH, NR2F1, PHLDA1, PLAC8, POLR1G, RAD51C, S100B, SAMD4A, SERPINB2, SERPINE1,
SNAI2, SORL1, SRSF6, TCF21, TNC, UBE2G2
